Gene list: CPC004 HA1E 24H-rottlerin-10.0
Species: Homo sapiens
Database: Enrichr library LINCS L1000 Chem Pert
Set type: genes differentially expressed after treatment with a drug or compound
Resource: https://clue.io/

Up-regulated or higher (124):
NFKB2 APOE ZNF706 GSTZ1 PGAM1 ZWILCH ZXDB DYNLT3 BUB1 RFPL2 NRIP3 ARHGAP35 SLC3A2 NR0B2 IL22RA1 ITSN1 CD320 GDI2 RPS6KB1 POLE2 HNRNPA3 AK2 APOC1 SPATA6 DCUN1D4
LMO4 EZH1 AKR1C2 DIO3 ARHGEF15 CPOX APEH ZWINT STXBP2 STK17A VAMP1 MACF1 BAZ2A ITPK1 CNDP2 ADRA1A GCFC2 TPI1 HK1 ERLIN1 FNDC3B CLOCK ATP2C1 ECEL1 AMT
EIF3A ARHGAP12 UCP3 VAV3 AMPH COPS7A CELSR3 CHEK1 FSCN1 DYNC1LI2 MAPRE3 IGFALS ATP11B ASRGL1 TCP10L3 TIGAR ADARB2 CCP110 PLS1 DSE PPFIBP2 YIPF1 CDHR1 JUN BTF3P11
CTRB2 CDK10 RGS9 CCDC51 PYY CHEK2 ATXN10 SLC29A1 DNMT3L CDH3 ARHGAP33 TAX1BP1 ITGA10 ADGRD2 TM9SF1 DENND2D TAPBPL EPN2 RNF34 CCL25 DTX3 C5 GYS1 TM4SF4 GPD2
KAZN THAP11 INVS FUS HDGFL3 MBNL1 BAMBI PPIA CALM1 RPS6 ITGA2B CCDC144A CPED1 ITGA1 DPT GTSE1 ERBIN PPP2R5D NR0B1 ZXDC KIF1B DHRS7 EN1 WWOX

Down-regulated or lower (147):
ACAA2, ACADL, ADAM17, ADCK2, ADSL, AGL, AICDA, AKR1C1, AKT1, ALPL, ANO10, ANXA11, AP1M2, APC2, APMAP, APPBP2, AQP7, ARID5B, ARL3, ARSD, ASAP3, ASB1, ASB8, ASIC2, ATG3,
ATP2B1, ATP2C1, ATP4B, ATP6V0A1, ATP6V0E1, BABAM2, BAZ2A, BBIP1, BIN3-IT1, BTD, C11orf71, CACNB1, CALM1, CALU, CBFA2T2, CCDC170, CCNC, CD6, CD7, CDC123, CDC14B, CDC25A, CDC42BPA, CDC42EP4, CDH10,
CDKN2D, CEP135, CEP85, CFLAR, CGREF1, CHD7, CHML, CHRD, CLCNKB, COCH, COL4A3, COMMD8, COMT, COPZ1, COPZ2, COX7C, CPA2, CPS1, CREBBP, CRHR1, CRHR2, CSN1S1, CTRL, CTSE, CTTN,
CXCR3, DAXX, DCAF8, DENR, DNAJC22, DNPH1, DPT, DPY19L2P2, DRAM1, DRD1, EEF1D, EGFR, ELOC, EPHB1, ESRRA, FAM13A, FAM149B1, FAM53B, FBXO38, FGA, FH, FTH1P5, FTSJ1, GABRG2, GBE1,
GFI1B, GOLPH3, GORASP2, GPR88, GRN, GTF2E2, HCN2, HLA-DRA, HLF, HLTF, IDH1, IDH2, ITIH4, KCTD5, KNOP1, LSM14A, MAP1LC3B, MAPKAPK2, MUC1, NALF2, NCK2, NOP14-AS1, NUCB1, NUP133, NUS1P3,
ODAD2, ODR4, OXCT1, P4HA2, POP4, PTPN1, PTPN21, RECK, REX1BD, SLC25A16, SLC37A4, SLC5A6, SPAG7, STAT5B, TM9SF3, TMED10, TMEM230, TP53BP1, TRPM3, VGLL4, VPS26C, XBP1
